Gene set: lipopolysaccharide 11970143 human GSE40885 sample 2475
Species: Homo sapiens
Database: Enrichr library Drug Perturbations from GEO
Study: GSE40885
Set type: genes differentially expressed after treatment with a drug or compound
Resource: http://www.ncbi.nlm.nih.gov/geo/

Up-regulated or higher (325):
ABRACL, ACOD1, ACOT9, ACSL1, ACTB, ACTG1, ADAR, ADGRE1, ADM, ADPRS, AIDA, AIM2, AKR1B1, AKR1C1, AKR1C2, AKR1C3, AMD1, ANXA2, ANXA5, APOBEC3A, APOL2, APOL3, AQP9, ATOX1, ATP13A3,
B4GALT1, B4GALT5, BAG1, BASP1, BCL6, BID, BLVRA, BPIFB1, C1QC, C3, C3AR1, CASP4, CCL2, CCL20, CCL23, CCL3, CCL4, CCL8, CCRL2, CD274, CD40, CD44, CD47, CD55, CD63,
CD80, CES1, CFB, CFLAR, CH25H, CKAP4, CLIC1, CLIC4, CMPK2, CNP, COX6B1, COXFA4L3, CPM, CTSH, CXCL1, CXCL10, CXCL11, CXCL5, CXCL8, DDIT4, DDX60, DDX60L, DEFB1, DENND5A, DESI1,
DLD, DNAJB11, DRAM1, DYNLT1, EDEM1, EEF1A1P9, EEF1B2, EMILIN2, EPSTI1, EXT1, FGD2, FKBP5, FPR1, FPR2, FPR3, FTH1, FUT4, G0S2, GBP1, GBP2, GBP4, GBP5, GCH1, GLDN, GMPR,
GPD2, GPR84, GTF2B, H2AC19, H3-3B, HAVCR2, HCK, HERC5, HIF1A, HS3ST3B1, ICAM1, IDO1, IER3, IFI27, IFI35, IFI44, IFI44L, IFI6, IFIT1, IFIT2, IFIT3, IFITM2, IFITM3, IFNGR2, IGSF6,
IL10RA, IL15RA, IL1A, IL1B, IL1RN, IL6, IL7R, ISG15, ISG20, KCNJ2, KPNB1, KYNU, LAMB1, LAP3, LGALS1, LHFPL2, LILRB1, LILRB2, LIMK2, LINC00623, LMO2, LOC100288617, LOC100507328, LOC731424, LYN,
MAFB, MANF, MARCKS, MIR23AHG, MNDA, MREG, MS4A7, MT2A, MTF1, MUSTN1, MX1, MX2, MXD1, MYL6, NAGK, NAMPT, NBN, NCF1, NCF1C, NDUFA9, NEXN, NFKB1, NFKBIA, NFKBIZ, NIBAN1,
NINJ1, NMI, NR1H3, NT5C3A, OAS1, OAS2, OAS3, OASL, OPTN, ORMDL2, OST4, P2RX4, PARP12, PARP14, PARP9, PFKP, PFN1, PI4K2B, PIGR, PIK3AP1, PILRA, PLA2G4A, PLAC8, PLAUR, PLEK,
PLEKHO2, PLSCR1, PNPT1, PPA1, PPIF, PSMA1, PSMA4, PSMA6, PSMB4, PSMB9, PSMC6, PSMD8, PSME1, PSME2, PSTPIP2, PTGER4, PTGS2, PTTG1IP, PTX3, RAB13, RAB8B, RAC2, RASGRP1, RASSF4, RBM34,
RGL1, RIGI, RIPK2, RNF144B, RNF19B, RNF213, RPL18AP3, RPL30, RPL32, RPL34, RPL39, RPS12, RPS16, RPS29, RPS3, RPS8, RSAD2, S100A2, S100A8, SAMD9, SAMD9L, SAT1, SCGB1A1, SCGB3A1, SDC4,
SEC61G, SELENOS, SEMA4D, SGK1, SH3BGRL3, SIGLEC1, SLAMF7, SLC1A3, SLC25A28, SLC2A6, SLC39A8, SLC41A2, SLC43A3, SLC7A7, SLPI, SMS, SNX10, SOD2, SP110, SPECC1L, SPPL2A, SQOR, SRGN, SRI, SRSF2,
SSB, ST3GAL5, STAT2, STOM, SUSD1, SUSD6, TAP1, TAPBP, TARP, TDRD7, TGFBI, TIMMDC1, TIMP1, TLR2, TLR8, TMEFF2, TMEM140, TMSB10, TMSB4X, TNF, TNFAIP2, TNFAIP3, TNFAIP6, TNFRSF1B, TNFSF10,
TNFSF13B, TNIP2, TNIP3, TOR1B, TP53INP2, TPM4, TRGC2, TUBB4B, TUBB6, TXN, UBC, UBE2L6, UBE2Z, UFD1, UGCG, USP18, UXS1, VAV1, VIM, VOPP1, WARS1, WSB1, XAF1, ZNFX1, ZNG1A

Down-regulated or lower (275):
ABCG1, ACP5, ALDH1A1, ALDH2, ANP32B, AOC3, AP3S1, APMAP, ARHGAP18, ARHGEF6, ARL6IP1, ARMCX6, ARPC1B, ARRDC4, ASAH1, ATF4, ATP5PF, ATP6V0D1, ATP6V1F, B2M, BLOC1S2, BNIP2, BNIP3L, BTK, BTN3A2,
CA2, CALM2, CCL18, CD164, CD300LF, CD52, CD74, CERT1, CIAO2A, CLEC7A, CLIP4, CNBP, COLEC12, CORO1C, COX7A2L, CPEB4, CPVL, CREG1, CRIP1, CSDE1, CSTA, CTSB, CTSC, CTSL, CYP27A1,
DCSTAMP, DDX5, DDX6, DOCK11, DPEP2, DPYSL2, DTX4, ECH1, ECHDC1, EEF1G, EEF2, EGR1, EGR2, EIF2S3, EIF3A, EIF3E, EIF4B, ENPP4, EVI2A, EVI2B, FABP4, FAM89A, FCGR2A, FCGR3A, FCGRT,
FIG4, FN1, FTH1P5, FTL, GALC, GCA, GGTA1P, GLRX, GMFG, GPCPD1, GPNMB, GRN, H2AZ1, H4C5, HADHB, HBB, HCAR3, HEXB, HLA-A, HLA-B, HLA-C, HLA-DMA, HLA-DMB, HLA-DPA1, HLA-DQB1,
HLA-DRB1, HLA-DRB3, HLA-DRB5, HMGB1, HMGN1, HMGN2, HMGN3, HNRNPA1P10, HNRNPA3, HNRNPH1, HP, HPGDS, HSD17B11, HSPA1A, HSPA8, HSPH1, IDH1, IFI30, IQGAP1, IRF8, IRS2, ITGB2, ITM2B, JAML, KLF4,
KLHL2, LAMTOR1, LAPTM4A, LARP1, LASP1, LDHB, LEPROTL1, LGALS3, LOC100133583, LOC100507168, LOC100509635, LOC728804, LTA4H, LUZP6, MALAT1, MANBA, MARCO, MCEMP1, MFSD1, MFSD6, MGST2, MICAL1, MIR21, MITF, MLPH,
MMD, MME, MORF4L1, MRC1, MRFAP1, MRFAP1L1, MT-ATP6, MT-ND2, MT-ND3, MT-ND4, MT1F, MT1X, NAP1L1, NARS1, NBPF14, NBPF15, NCF2, NCOA4, NDRG1, NDUFB9, NONO, NOP10, NPM1, NPTN, NSA2,
NUPR1, OSBPL11, PEBP1, PECAM1, PFDN5, PGM1, PHACTR1, PHYH, PLIN2, PLXDC2, PNPLA3, PPARG, PPIC, PPP1CB, PPP1CC, PPT1, PRAM1, PRKAR1A, PSMA7, PTGES3, PTPRO, R3HDM2, RAB1A, RAB6A, RABGGTB,
RAP2B, RASSF3, RCC2, RNF13, RNF149, RPL11, RPL13A, RPL19, RPL21, RPL41, RPL5, RPL8, RPL9, RPS13, RPS26, RPS27L, RPS3A, RPS5, RPS9, RRAGD, SARAF, SCD, SCP2, SDCBP, SERINC1,
SERINC5, SF3B1, SH3BGRL, SH3BP5, SLC11A1, SLC25A6, SLC38A2, SLC7A8, SLFN11, SNHG29, SNX3, SPARC, SPCS1, SRP14, SRP9, ST13, STAC, STX7, SVIL, TAX1BP3, THBD, THBS1, TIMP2, TKT, TMA7,
TMBIM1, TMEM273, TMEM33, TPT1, TREM1, TRIAP1, TRMT112, TRMT5, TYROBP, UBE2R2, UBE4A, UQCRH, VAMP8, VAT1, VMP1, VPS4B, VSIG4, WDR6, YBX1, YPEL5, YTHDF1, YWHAG, ZBTB4, ZFYVE26, ZNF217
